CRCGN016_MCF10A.WT.HP_24H:I13
Homo sapiens, Harmonizome dataset Carcinogenome Chemical Perturbation Carcinogenicity Signatures

triphenyl phosphate 99.3 um perturbation at 24 h in MCF10A.WT.HP (Carcinogenome)

Set type: small molecule perturbation
Association: gene-small molecule perturbation associations by differential expression of gene following small molecule perturbation
Measurement: gene expression by L1000 assay

Increased expression (19):
SPAG4, ABCB6, ACAA1, CLNS1A, RSF1, KDM5D, S100A4, THAP12, AGR2, AAMDC, DHRS2, HBB, NUCB2, CHN1, CD302, IPCEF1, OLFML2B, PAAF1, EIF1AY

Decreased expression (28):
ZDHHC6, RPIA, GDF15, KIF20A, DSG2, JMJD6, XPNPEP1, VAT1, VDAC1, LPAR2, HOXA5, ABRAXAS2, TCTA, ACSL5, CREG1, RHOBTB2, UROS, HAND1, FPGS, PDZD8, PIK3C2B, KXD1, B3GNT3, DHRS3, SLC12A2,
AKAP12, ARR3, MSL2
